Gene list: Retinoic acid_RPMI-7951
Species: Homo sapiens
Database: Harmonizome dataset Tahoe Therapeutics Tahoe 100M Perturbation Atlas
Description: Retinoic acid perturbation in RPMI-7951 cell line (Tahoe Therapeutics)
Set type: drug perturbation
Association: gene-drug perturbation associations by differential expression of gene following drug perturbation
Measurement: gene expression by RNA-seq

Increased expression (100):
- SERPINE1 (serpin family E member 1)
- IGFBP3 (insulin like growth factor binding protein 3)
- SPARC (secreted protein acidic and cysteine rich)
- ZBTB38 (zinc finger and BTB domain containing 38)
- ITPR1 (inositol 1,4,5-trisphosphate receptor type 1)
- HDAC9 (histone deacetylase 9)
- EGR1 (early growth response 1)
- AKAP12 (A-kinase anchoring protein 12)
- B2M (beta-2-microglobulin)
- ABL2 (ABL proto-oncogene 2, non-receptor tyrosine kinase)
- TMEM178B (transmembrane protein 178B)
- SPOCK1 (SPARC (osteonectin), cwcv and kazal like domains proteoglycan 1)
- KCNMA1 (potassium calcium-activated channel subfamily M alpha 1)
- RAB7A (RAB7A, member RAS oncogene family)
- BNIP3L (BCL2 interacting protein 3 like)
- COL5A1 (collagen type V alpha 1 chain)
- CADM1 (cell adhesion molecule 1)
- PPP1R15A (protein phosphatase 1 regulatory subunit 15A)
- LHFPL2 (LHFPL tetraspan subfamily member 2)
- NAV1 (neuron navigator 1)
- VEGFA (vascular endothelial growth factor A)
- FOSB (FosB proto-oncogene, AP-1 transcription factor subunit)
- AGAP1 (ArfGAP with GTPase domain, ankyrin repeat and PH domain 1)
- HIVEP2 (HIVEP zinc finger 2)
- NFAT5 (nuclear factor of activated T cells 5)
- HSP90B1 (heat shock protein 90 beta family member 1)
- SP100 (SP100 nuclear body protein)
- PFKFB4 (6-phosphofructo-2-kinase/fructose-2,6-biphosphatase 4)
- ZHX2 (zinc fingers and homeoboxes 2)
- TGFBI (transforming growth factor beta induced)
- RALY (RALY heterogeneous nuclear ribonucleoprotein)
- FHIT (fragile histidine triad diadenosine triphosphatase)
- MAGI2 (membrane associated guanylate kinase, WW and PDZ domain containing 2)
- COL6A1 (collagen type VI alpha 1 chain)
- LOC102724023 (glutamine amidotransferase class 1 domain containing 3B)
- TRIO (trio Rho guanine nucleotide exchange factor)
- SMAD3 (SMAD family member 3)
- SPTBN1 (spectrin beta, non-erythrocytic 1)
- TGM2 (transglutaminase 2)
- NRIP1 (nuclear receptor interacting protein 1)
- IGF2BP2 (insulin like growth factor 2 mRNA binding protein 2)
- DIP2C (DIP2 acetate--CoA ligase C (putative))
- ARIH1 (ariadne RBR E3 ubiquitin protein ligase 1)
- ABTB2 (ankyrin repeat and BTB domain containing 2)
- HERC4 (HECT and RLD domain containing E3 ubiquitin protein ligase 4)
- RSAD2 (radical S-adenosyl methionine domain containing 2)
- COL5A3 (collagen type V alpha 3 chain)
- JUN (Jun proto-oncogene, AP-1 transcription factor subunit)
- DST (dystonin)
- TENT5A (terminal nucleotidyltransferase 5A)
- HLA-B (major histocompatibility complex, class I, B)
- NFATC2 (nuclear factor of activated T cells 2)
- ADM (adrenomedullin)
- GRB10 (growth factor receptor bound protein 10)
- LOXL2 (lysyl oxidase like 2)
- RND3 (Rho family GTPase 3)
- MCL1 (MCL1 apoptosis regulator, BCL2 family member)
- PEAK1 (pseudopodium enriched atypical kinase 1)
- SQSTM1 (sequestosome 1)
- CXCL8 (C-X-C motif chemokine ligand 8)
- CD109 (CD109 molecule)
- GLS2 (glutaminase 2)
- FTL (ferritin light chain)
- TGFB1 (transforming growth factor beta 1)
- SYNE1 (spectrin repeat containing nuclear envelope protein 1)
- BRD2 (bromodomain containing 2)
- FRMD5 (FERM domain containing 5)
- PDIA3 (protein disulfide isomerase family A member 3)
- ANXA2 (annexin A2)
- ZSWIM6 (zinc finger SWIM-type containing 6)
- INTS6 (integrator complex subunit 6)
- APLP2 (amyloid beta precursor like protein 2)
- BZW2 (basic leucine zipper and W2 domains 2)
- RYBP (RING1 and YY1 binding protein)
- ASAP1 (ArfGAP with SH3 domain, ankyrin repeat and PH domain 1)
- PKM (pyruvate kinase M1/2)
- EIF4G3 (eukaryotic translation initiation factor 4 gamma 3)
- RAI14 (retinoic acid induced 14)
- CDH13 (cadherin 13)
- LPP (LIM domain containing preferred translocation partner in lipoma)
- HIVEP3 (HIVEP zinc finger 3)
- FBXO32 (F-box protein 32)
- GFPT2 (glutamine--fructose-6-phosphate transaminase 2)
- KPNA4 (karyopherin subunit alpha 4)
- FOS (Fos proto-oncogene, AP-1 transcription factor subunit)
- P4HA1 (prolyl 4-hydroxylase subunit alpha 1)
- ECE1 (endothelin converting enzyme 1)
- PLAT (plasminogen activator, tissue type)
- HLA-A (major histocompatibility complex, class I, A)
- GNPDA1 (glucosamine-6-phosphate deaminase 1)
- MYOF (myoferlin)
- SLIT2 (slit guidance ligand 2)
- HLA-E (major histocompatibility complex, class I, E)
- PLOD2 (procollagen-lysine,2-oxoglutarate 5-dioxygenase 2)
- SFTPA2 (surfactant protein A2)
- CCNL1 (cyclin L1)
- SLC2A3 (solute carrier family 2 member 3)
- SLC4A7 (solute carrier family 4 member 7)
- ENO2 (enolase 2)
- PDIA6 (protein disulfide isomerase family A member 6)

Decreased expression (100):
- VIM (vimentin)
- FN1 (fibronectin 1)
- NDRG1 (N-myc downstream regulated 1)
- PGK1 (phosphoglycerate kinase 1)
- CD44 (CD44 molecule (IN blood group))
- TIMP3 (TIMP metallopeptidase inhibitor 3)
- MT2A (metallothionein 2A)
- CENPF (centromere protein F)
- HIF1A (hypoxia inducible factor 1 subunit alpha)
- STC1 (stanniocalcin 1)
- HSPA5 (heat shock protein family A (Hsp70) member 5)
- ITGB1 (integrin subunit beta 1)
- TMSB10 (thymosin beta 10)
- SMC4 (structural maintenance of chromosomes 4)
- NAMPT (nicotinamide phosphoribosyltransferase)
- FNDC3B (fibronectin type III domain containing 3B)
- ZNF292 (zinc finger protein 292)
- RAD21 (RAD21 cohesin complex component)
- CENPE (centromere protein E)
- PTPN14 (protein tyrosine phosphatase non-receptor type 14)
- CDCP1 (CUB domain containing protein 1)
- PDE4D (phosphodiesterase 4D)
- MCTP2 (multiple C2 and transmembrane domain containing 2)
- DIAPH3 (diaphanous related formin 3)
- STAT1 (signal transducer and activator of transcription 1)
- AFAP1 (actin filament associated protein 1)
- ZMYND8 (zinc finger MYND-type containing 8)
- MKI67 (marker of proliferation Ki-67)
- MMP14 (matrix metallopeptidase 14)
- TFPI2 (tissue factor pathway inhibitor 2)
- TOP2A (DNA topoisomerase II alpha)
- RRBP1 (ribosome binding protein 1)
- GOLGA4 (golgin A4)
- EYA1 (EYA transcriptional coactivator and phosphatase 1)
- DPYSL3 (dihydropyrimidinase like 3)
- ATP2B1 (ATPase plasma membrane Ca2+ transporting 1)
- BRWD3 (bromodomain and WD repeat domain containing 3)
- PHC2 (polyhomeotic homolog 2)
- ANLN (anillin, actin binding protein)
- RTN4 (reticulon 4)
- PSD3 (pleckstrin and Sec7 domain containing 3)
- ASPM (assembly factor for spindle microtubules)
- TPT1 (tumor protein, translationally-controlled 1)
- SGO2 (shugoshin 2)
- ICAM1 (intercellular adhesion molecule 1)
- RFX8 (regulatory factor X8)
- ARL6IP1 (ARL6 interacting reticulophagy regulator 1)
- HMGB2 (high mobility group box 2)
- ANKRD12 (ankyrin repeat domain 12)
- TPX2 (TPX2 microtubule nucleation factor)
- SCLT1 (sodium channel and clathrin linker 1)
- SSH1 (slingshot protein phosphatase 1)
- KIF4A (kinesin family member 4A)
- DSCAM (DS cell adhesion molecule)
- CEMIP (cell migration inducing hyaluronidase 1)
- SNAP25 (synaptosome associated protein 25)
- RPS21 (ribosomal protein S21)
- THBS1 (thrombospondin 1)
- CALM2 (calmodulin 2)
- DCBLD2 (discoidin, CUB and LCCL domain containing 2)
- GBE1 (1,4-alpha-glucan branching enzyme 1)
- OSMR (oncostatin M receptor)
- FRMD4A (FERM domain containing 4A)
- GAPDH (glyceraldehyde-3-phosphate dehydrogenase)
- FKBP1A (FKBP prolyl isomerase 1A)
- SBF2 (SET binding factor 2)
- KMT2E (lysine methyltransferase 2E (inactive))
- NF1 (neurofibromin 1)
- UBR5 (ubiquitin protein ligase E3 component n-recognin 5)
- SLC25A36 (solute carrier family 25 member 36)
- WNT5A (Wnt family member 5A)
- KLF6 (KLF transcription factor 6)
- SYNCRIP (synaptotagmin binding cytoplasmic RNA interacting protein)
- PDE10A (phosphodiesterase 10A)
- FAM20C (FAM20C golgi associated secretory pathway kinase)
- RBPJ (recombination signal binding protein for immunoglobulin kappa J region)
- AHNAK (AHNAK nucleoprotein)
- TUBB (tubulin beta class I)
- GPCPD1 (glycerophosphocholine phosphodiesterase 1)
- CKAP2L (cytoskeleton associated protein 2L)
- CHSY1 (chondroitin sulfate synthase 1)
- TPM1 (tropomyosin 1)
- NCAM1 (neural cell adhesion molecule 1)
- P4HA2 (prolyl 4-hydroxylase subunit alpha 2)
- ZEB1 (zinc finger E-box binding homeobox 1)
- OGA (O-GlcNAcase)
- DOCK5 (dedicator of cytokinesis 5)
- HM13 (histocompatibility minor 13)
- IER3 (immediate early response 3)
- CKAP5 (cytoskeleton associated protein 5)
- AP3B1 (adaptor related protein complex 3 subunit beta 1)
- CDC27 (cell division cycle 27)
- NUMB (NUMB endocytic adaptor protein)
- COPB2 (coat protein complex I subunit beta 2)
- ARHGAP11A (Rho GTPase activating protein 11A)
- MBD5 (methyl-CpG binding domain protein 5)
- TTK (TTK protein kinase)
- PRKCSH (PRKCSH beta subunit of glucosidase II)
- APOLD1 (apolipoprotein L domain containing 1)
- ZBTB20 (zinc finger and BTB domain containing 20)
